Organism: Homo sapiens
Source: Enrichr library L1000 Kinase and GPCR Perturbations
Set type: genes differentially expressed after knockdown, knockout, mutation or overexpression of the named gene
Resource: https://clue.io/

Up-regulated or higher (300):
IKZF1, ADAM5, RBM26, WDHD1, RRN3P1, TNFRSF4, CDK5R1, MYNN, GYPB, OR7E24, PDE12, GFOD3P, FAM224A, GPD2, TTBK2, SH3PXD2A, DMC1, FMO6P, MRPL35, TCP10L3, TRPV5, TRAPPC10, SSX2IP, CYP7B1, NCK1,
RBM48, NUP160, SPRYD7, KIAA0408, TAF6L, GH2, SFRP5, PRKCE, CUL3, GRIN2B, ZBTB35, LRRC8B, TBCC, LOC100294145, GNRHR, LINC00474, COG7, PPFIA3, DENND2D, RPL13P5, ADAM20, ELK4, IL17A, ZNF280D, IRAK4,
ASAP3, ANKS1B, PLP2, HERC3, LOC202181, SCAF4, TNFRSF25, MUSK, DNM1, PRDM2, PRX, TBX2, ZFYVE9, TSN, R3HDM1, MAL, GRM7, H2AC16, PREX2, OPRK1, WDR76, TBC1D22B, MAGOH2P, LOC257152, SLC24A1,
LRCH3, KCNV1, PYHIN1, SPATA1, ZKSCAN5, SLC45A2, KCNB2, CEP97, ADAM30, KCNMB3, HSPA12A, NPR2, SENP6, RIF1, ENTPD6, ELAVL2, FAM20B, TAF9B, C9ORF38, SMG7, IFNA6, DMWD, VN1R1, SPTA1, ACSL6,
N4BP2L1, SRCAP, ZNF343, WNT8B, EPHA5, RIPK1, USP46, IL1B, ZBTB10, GYPA, ASIP, CPLX2, PFKFB2, RFWD3, NUP54, CADM4, TGS1, ADAT1, PART1, LAMA1, LZTS1, ANKRD36BP2, MYF5, LOC100508797, FGF12,
CBX2, GPR162, HUNK, TBL1Y, PHF14, SMCHD1, PCDH11X, CADPS, DLG4, AIRIM, LOC145678, DOC2A, TRIM48, TBCCD1, TFDP3, PHF24, HRH4, CROCCP3, UBE3A, BLTP3B, KATNBL1, C1orf159, TIMM8A, FCF1, SRSF11,
KRR1, HNRNPA3P1, TRAV8-3, CPNE7, OLFM1, NEUROD4, RALYL, PTPN22, LAMB4, PDC, PPFIBP1, TCL6, ZNF419, BTN2A3P, MIER2, NPY2R, PCDHB1, OR3A2, KRT37, HAUS6, TAS2R4, CNOT4, LOC730227, TBR1, GCK,
PIP5K1A, LOC157562, WRN, ANKH, SART3, BRF1, TEX15, SLC11A2, KIF2A, ATP10A, MGC2752, NPFF, RHO, MTNR1A, GJA9, TBX10, PDE6H, MAST2, TIMM50, CYP2A7P1, UNG, URB1, TTLL5, NRXN1, LINC00115,
PPARD, STX6, ETV1, WTAP, ZBP1, LPAL2, SCAND2P, PDCD1, PLEKHA8P1, LMTK1, ZNF639, MTOR, ATG4B, GNL3LP1, CTC1, FRMD4B, TOPBP1, OR2H2, ZKSCAN8, CYLC1, ACTL6A, RNF2, TAPT1, NRF1, HYDIN,
ZW10, CNTNAP3B, MIR600HG, FBXW4P1, OR12D2, ASIC2, SSBP2, LOC100506653, KLHL29, TAF11, HAUS5, EPN3, NUP88, EMSY, INPP5B, VPS50, REL, PEX5L, CEP135, CNGB3, PTPRC, TBX6, LOC57399, ZNF764, SCN11A,
RREB1, CENPO, TMPRSS5, FASTKD2, MED20, OR7C1, RFX3, TEX41, SCAI, ZNF613, IL21, SCN2B, IGH, AFG2B, CHRNA6, ACKR5, ADAMTS8, SCN9A, GABRG2, DDR1-DT, ADCYAP1, RPL18, AVIL, B3GALT1, FBXO11,
IL23A, RPL39L, ATXN3, RAD52, ZNF695, PBX2, TMEM70, HMHB1, DYRK1A, CSRNP3, OR52A1, SH2D3C, KALRN, LRRC40, AKAP4, NMRK2, ZNF749, DESI2, ERAP1, CEP164, GNG13, IGHG1, ZFR2, ZSCAN12, NUP153

Down-regulated or lower (300):
A4GNT, ABCB8, ABO, ACSM1, ACTMAP, ACVR2B, ADCY1, AIRE, AKAP10, AKAP3, ALK, ANKMY2, ANXA7, APC2, AQP6, ARL3, ARMC7, ARMH3, ARVCF, ASAH1, ATP2B3, ATXN7L1, BBIP1, BID, BMP3,
BORCS6, BTK, BTN1A1, C13ORF41, C22orf46P, C5orf15, CAPN10, CARD14, CBR3, CCDC40, CDH15, CDKN2A-AS1, CEMP1, CHAT, CHRNA4, CHST8, CLDN9, CLEC4E, CLTA, CMKLR1, CNNM2, COL19A1, COQ7, CPLANE2, CRHR2,
CSF2, CSNK1G1, CYB561D2, DCAF4, DELE1, DENND6B, DGCR5, DGKQ, DHRS12, DHX58, DISC1, DKFZP434A062, DKKL1, DMAC2L, DNAH17, DNM2, DRD4, DUSP3, DYRK1B, ECE1, ECE2, EEF1A1, EEF1D, EFNA2, EHMT1,
EPHA1, EPHB4, ERICH1, ERP44, ETFB, EXOC7, EXOSC7, F2RL3, FAM149B1, FAM3A, FAM76A, FBXO24, FER1L4, GAD2, GAS8-AS1, GBF1, GDAP1L1, GDF15, GFER, GIPR, GJC2, GMPR2, GOLGA8G, GP5, GP6,
GPR107, GRIK4, GUCA1B, GUCY2F, H2AP, H2BC11, H4C4, HAAO, HACL2, HAND2, HCG9, HCN2, HFE, HLCS, HNF1A, HOXA6, HS3ST3B1, HSD17B3, HTR1D, IFNW1, IKZF4, IL12RB1, INO80D, INVS, JAK3,
KCNA10, KCNK1, KEAP1, KIF26B, KLHL36, KMT2D, KRT3, KRTAP5-9, KSR1, LAP3, LDAH, LGALS13, LGI2, LHX5, LILRA1, LILRA5, LIMD1, LMX1B, LOC100129648, LOC100131532, LOC100287483, LOC220077, LRPAP1, MAPK4, MBD2,
MBTPS1, METTL25B, MGAT3, MGAT5, MICU1, MPIG6B, MPL, MRM1, MRPL41, MTHFR, MTNR1B, MYCNOS, NABP2, NAGLU, NAT8B, NECTIN1, NEUROG3, NF2, NKX2-8, NME1, NOP14-AS1, NOX3, NUBP1, OMP, OPRD1,
OPRL1, OR10H2, OR3A3, OSBPL7, OXA1L, OXCT2, P2RX2, PACRG, PATZ1, PBRM1, PCDHA9, PDE6A, PEX12, PEX16, PFDN1, PHEX, PIGV, PIN1P1, PITX3, PLEKHH3, POLM, POU3F3, PPIA, PPIL6, PPY2P,
PRDM8, PRKN, PRRG2, PSG11, PSMB5, PTPRJ, PTPRK, PURG, QPCTL, RAB32, RAD50, RAI1, RECQL5, RPL19, RPL23A, RPL27, RPL30, RPL32, RPL37, RPL39, RPL41, RPL7A, RPL9, RPLP0, RPLP1,
RPS13, RPS15, RPS18, RPS23, RPS24, RPS27A, RPS29, RPS3, RPS4X, RPSA, RSPH14, RUNX2, RWDD2A, S100A5, SAP30, SCAP, SCLY, SCN5A, SDR39U1, SEMA7A, SERGEF, SGF29, SHH, SIGLEC8, SIL1,
SIRT4, SLC12A4, SLC22A14, SLC35C1, SLC5A2, SLC66A3, SMIM2, SNRNP200, SPAG11A, SSX5, ST8SIA2, STXBP2, TBL2, TCF15, TCTN3, THG1L, THRA, TM9SF1, TMCO1, TMED1, TMEM143, TNK2, TOX4, TPSG1, TPT1,
TRAFD1, TRIM14, TRMO, TRMT2A, TSR3, TTI2, TUFM, TXNRD2, UFSP2, ULK4, UQCR10, VGLL4, WASHC3, WDR25, YIF1B, YY2, ZCCHC14, ZCWPW1, ZFTRAF1, ZHX3, ZNF197, ZNF205-AS1, ZNF471, ZNF821, ZNRF4

Gene list: CDK5 knockdown 96h HEPG2
